rotenone
Homo sapiens, DSigDB

Evidence: expression signature from Connectivity Map microarrays

Down in MCF7 cells (2):
TXNIP, CCNE2

Up in MCF7 cells (2):
GDF15, SLC7A11

Up in PC3 cells (1):
- STC1 (stanniocalcin 1)
